# Monocrotaline_LS 180

Organism: Homo sapiens
Source: Harmonizome dataset Tahoe Therapeutics Tahoe 100M Perturbation Atlas
Set type: drug perturbation
Association: gene-drug perturbation associations by differential expression of gene following drug perturbation
Measurement: gene expression by RNA-seq

Monocrotaline perturbation in LS 180 cell line (Tahoe Therapeutics)

Increased expression (100):
HSPA5, ATP1B1, DSCAM, MDM2, AHNAK, ITGA6, EZR, AGAP1, ITGB1, PPP2R2A, SPTBN1, EREG, HSP90AA1, ANKRD11, HSP90B1, TNFRSF10B, PGK1, VCL, DSPP, NPSR1, LMO7, ANXA2, TPT1, CEMIP, MYH9,
FAM13A, LDHA, PTMA, CTNNA1, MED13L, GMDS, FLNB, TBL1XR1, YWHAZ, ZFAND3, GFPT1, PARD3, WAC, EXT1, GPRC5A, PIGR, HNRNPA2B1, HSP90AB1, CCNY, GPHN, EPS8, RBM39, TPM4, MYO5B, RAB1A,
FBXO11, PUM1, CTBP2, KDM6A, APBB2, PPARG, ACTN4, TMSB4X, RAD21, GBE1, ZNF292, APP, MBNL1, GRB10, FNDC3B, CD46, DYNC1H1, EIF4A2, MARCHF6, KRT8, MACF1, FAT1, ENO1, FNBP1L, PSD3,
PABPC1, CD2AP, SMYD3, RAB3GAP1, CTNNB1, MYO1E, KDM3A, TRIO, SERINC5, HSPD1, EPB41L2, GREB1L, ANKRD10, ABI1, ARL6IP1, ANXA11, PRELID2, TM9SF3, CUX1, RLF, ARHGAP32, MGAT5, TFRC, ESYT2, HSPA8

Decreased expression (100):
- TMSB10 (thymosin beta 10)
- RPLP1 (ribosomal protein lateral stalk subunit P1)
- RPS19 (ribosomal protein S19)
- FTL (ferritin light chain)
- RPS12 (ribosomal protein S12)
- RPLP2 (ribosomal protein lateral stalk subunit P2)
- MUC6 (mucin 6, oligomeric mucus/gel-forming (gene/pseudogene))
- S100P (S100 calcium binding protein P)
- RPS3 (ribosomal protein S3)
- RPL18 (ribosomal protein L18)
- TNS4 (tensin 4)
- EEF2 (eukaryotic translation elongation factor 2)
- PFN1 (profilin 1)
- MT2A (metallothionein 2A)
- RPL35A (ribosomal protein L35a)
- RPL37A (ribosomal protein L37a)
- RPL36 (ribosomal protein L36)
- RPL17-C18orf32 (RPL17-C18orf32 readthrough)
- RPS13 (ribosomal protein S13)
- RPL5 (ribosomal protein L5)
- FTH1 (ferritin heavy chain 1)
- AKAP9 (A-kinase anchoring protein 9)
- RPL19 (ribosomal protein L19)
- RPS6 (ribosomal protein S6)
- RPL26 (ribosomal protein L26)
- RPL12 (ribosomal protein L12)
- RPS16 (ribosomal protein S16)
- MT1X (metallothionein 1X)
- MT1E (metallothionein 1E)
- HMGA1 (high mobility group AT-hook 1)
- RPL35 (ribosomal protein L35)
- RPL23 (ribosomal protein L23)
- PHLDA1 (pleckstrin homology like domain family A member 1)
- MUC5AC (mucin 5AC, oligomeric mucus/gel-forming)
- S100A6 (S100 calcium binding protein A6)
- CLDN7 (claudin 7)
- MKNK2 (MAPK interacting serine/threonine kinase 2)
- RPL32 (ribosomal protein L32)
- RPL21 (ribosomal protein L21)
- RACK1 (receptor for activated C kinase 1)
- RPL13A (ribosomal protein L13a)
- RPS21 (ribosomal protein S21)
- GUK1 (guanylate kinase 1)
- S100A14 (S100 calcium binding protein A14)
- GSTP1 (glutathione S-transferase pi 1)
- RPL9 (ribosomal protein L9)
- EIF2S2 (eukaryotic translation initiation factor 2 subunit beta)
- PPDPF (pancreatic progenitor cell differentiation and proliferation factor)
- EIF1 (eukaryotic translation initiation factor 1)
- SH3BGRL3 (SH3 domain binding glutamate rich protein like 3)
- RPS14 (ribosomal protein S14)
- MUC5B (mucin 5B, oligomeric mucus/gel-forming)
- RPS17 (ribosomal protein S17)
- POTEF (POTE ankyrin domain family member F)
- SFSWAP (splicing factor SWAP)
- METTL15 (methyltransferase 15, mitochondrial 12S rRNA N4-cytidine)
- UQCRB (ubiquinol-cytochrome c reductase binding protein)
- COX4I1 (cytochrome c oxidase subunit 4I1)
- IGFBP4 (insulin like growth factor binding protein 4)
- IGFL2 (IGF like family member 2)
- RNF43 (ring finger protein 43)
- SLC25A5 (solute carrier family 25 member 5)
- GDF15 (growth differentiation factor 15)
- RPL36A (ribosomal protein L36a)
- ZNF503 (zinc finger protein 503)
- RBCK1 (RANBP2-type and C3HC4-type zinc finger containing 1)
- NDUFA1 (NADH:ubiquinone oxidoreductase subunit A1)
- SERF2 (small EDRK-rich factor 2)
- ZFP36 (ZFP36 zinc finger CCCH-type)
- NUPR1 (nuclear protein 1, transcriptional regulator)
- RPL36AL (ribosomal protein L36a like)
- RPS8 (ribosomal protein S8)
- TFF3 (trefoil factor 3)
- MT1G (metallothionein 1G)
- S100A9 (S100 calcium binding protein A9)
- RPS5 (ribosomal protein S5)
- NOSTRIN (nitric oxide synthase trafficking)
- TMEM258 (transmembrane protein 258)
- RPS4X (ribosomal protein S4 X-linked)
- RPL28 (ribosomal protein L28)
- SEC61G (SEC61 translocon subunit gamma)
- GNB2 (G protein subunit beta 2)
- CLDN4 (claudin 4)
- LGALS3BP (galectin 3 binding protein)
- XPC (XPC complex subunit, DNA damage recognition and repair factor)
- UQCRQ (ubiquinol-cytochrome c reductase complex III subunit VII)
- PNISR (PNN interacting serine and arginine rich protein)
- YBX1 (Y-box binding protein 1)
- LURAP1L (leucine rich adaptor protein 1 like)
- RPS27 (ribosomal protein S27)
- TRIM24 (tripartite motif containing 24)
- TBCA (tubulin folding cofactor A)
- DPY19L1 (dpy-19 like C-mannosyltransferase 1)
- TJP3 (tight junction protein 3)
- TMBIM6 (transmembrane BAX inhibitor motif containing 6)
- GPX2 (glutathione peroxidase 2)
- UQCRH (ubiquinol-cytochrome c reductase hinge protein)
- ANAPC5 (anaphase promoting complex subunit 5)
- SEC22A (SEC22 homolog A, vesicle trafficking protein)
- TTC17 (tetratricopeptide repeat domain 17)
